Rofecoxib-250 mg/kg in Corn Oil-Rat-Liver-1d
Rattus norvegicus, Enrichr library DrugMatrix

Set type: genes differentially expressed in rat or human cells and tissues after a compound
Resource: https://ntp.niehs.nih.gov/drugmatrix/

Up-regulated or higher (271):
Abcc2, Abtb2, Acaa2, Acox1, Acox2, Acsl1, Acsm2, Acss2, Adh1c, Adipor2, Adora3, Auh, Agt, Aifm1, Ak3, Akr1d1, Akr7a3, Alb, Aldh6a1, Amacr, Aox1, Apcs, Apoc1, Arhgef7, Asns,
Atp5f1c, Atp5mc1, Atp5mc2, Atp5mc3, Atp5po, Azgp1, Barhl1, Bkgd, Btf3, C10h5orf15, C13h1orf115, C17h6orf62-ps1, C1h19orf12, C1s, C3, C4bpa, C4bpb, C9, Calm2, Cavin3, Ccdc47, Ccs, Cd14, Cdh1, Ceacam1,
Ces1c, Churc1, Ciapin1, Clic2, Cltc, Cmpk1, Cops9, Copz1, Cox18, Cpn1, Cpped1, Cpq, Cpt1a, Cth, Ctsc, Ctsd, Ctsf, Cxcl1, Cxcl12, Cxxc5, Cyp1a2, Cyp2c6, Cyp3a18, Cyp3a23-3a1, Cyp7a1,
Dab2ip, Ddc, Ddx6, Dhtkd1, Diaph1, Dusp2, Dync1i2, Dynlt3, Echs1, Eci3, Egfr, Eif4ebp1, Eif5, Emc3, Ephx1, Ephx2, Erlin1, Esd, Fabp1, Fabp7, Fads1, Fads2, Fbxo9, Fbxw5, Fdft1,
Fech, Fgb, Fgfr2, Fndc3b, Ftcd, G6pc1, Gadd45a, Gars1, Gc, Gjb1, Gk, Glod5, Glul, Gpha2, Gsr, Gsta2, Gstm1, Hadh, Hectd1, Hmgb1, Hmgcs1, Hnrnpm, Hrg, Hsd17b2, Hsd3b7,
Iah1, Id2, Insig2, Ip6k1, Isca2, Itih3, Itih4, Kank1, Kcna2, Kctd6, Pnp, Lage3, Larp4b, Lgals8, Lrp1, Lrpprc, Ltbp4, Mal2, Maob, Mmp2, Mrfap1, Mrpl30, Msmo1, Mst1, Mtx2,
Mxd4, Myh9, Napa, Naxd, Ndufa3, Ndufs7, Ninj1, Nipsnap3a, Nit2, Nqo1, Nrbp2, Nsa2, Nsdhl, Oaf, Olr1, Orm1, Osgin1, P4hb, Pacc1, Pah, Papss2, Park7, Pcbp1, Pck1, Pgam1,
Pgap6, Pgrmc1, Phb2, Pigr, Plbd2, Plg, Plpp3, Pon2, Prdx1, Psat1, Psma1, Psma5, Psmg1, Ptpn11, Pts, Pyroxd2, Rack1, Rbbp7, Rbpms2, Rcbtb2, Reep6, Retsat, RGD1561181, RGD1564906, RGD1565157,
Rnase4, Rnf10, Rnpep, Rpl10, Rpl6, Rps8, Rrp7a, Rtl8a, S100b, Sc5d, Sdhd, Selenbp1, Selenop, Serp1, Serpina10, Serpina3m, Serpina3n, Sf3b2, Slc19a2, Slc22a18, Slc25a10, Slc25a3, Slc25a30, Slc38a4, Slc6a13,
Slc7a12, Slco1a1, Slco2b1, Smim14, Smpd1, Smpdl3a, Snrpel1, Snw1, Snx3, Sorbs1, Srd5a1, Srsf5, Ssx2ip, Stard7, Stat3, Stmn1, Stmp1, Swi5, Sypl1, Syvn1, Tacr1, Tars1, Thada, Tln2, Tmbim6,
Tmem135, Tmem150a, Tmem176a, Tmem205, Tmem256, Tmem50a, Tnfrsf1a, Trappc1, Trappc13, Trim28, Tsen34, Tubb4b, UGT1A6, Ugt2b15, Upb1, Usp14, Vdac2, Vdac3, Vtn, Yars1, Ybx1

Down-regulated or lower (329):
Chchd3, Vegfa, Cox10, Tmed9, Rbp1, Nrep, Klf9, Acat1, Ndufb10, Pfdn5, Stt3b, Tat, Eif4a1, Tor1a, Asic3, Kmt2b, Ahcy, Dars1, Pcsk6, Cycs, Mpdu1, As3mt, Nedd8, Kynu, Pxmp2,
Comt, Fkbp1a, Gnpnat1, Psma2, Polg2, Creg1, Cisd1, Rpl29, Cd74, Bmal1, Apoa2, Hao2, Pkdcc, Sert1, Pdia5, Acaa1b, Bri3, Babam2, Cbs, Ehhadh, Btg2, Cd302, Gnmt, Insyn1, Zfp36,
Mgat2, Tbca, Psmb3, Crem, Gsap, Purb, Grpel1, Arl8b, Hspb8, Tsku, Cmbl, Acy1, Scp2, Grhpr, RGD1563521, Psma4, Glyatl2, Gsta3, Manf, Bcas2, LOC685548, Cyp2c22, Lcat, Rps11, Hprt1,
Cideb, Pon1, Asgr2, Gstt3, Fam98a, Prkra, Agl, Prodh1, Mtarc1, Mgst1, Erp29, Ldha, Cyp2e1, Rpl32, Serpina3c, Vps51, Shmt2, Tspan31, Shfl, Washc3, Fkbp11, Fmo1, Uox, Bsg, Sparc,
Mkln1, Capn15, Rpl18, Mrpl28, Cib2, Slc25a25, C1h11orf58, Uqcc2, Alcam, Sdhb, Cox7a2l, Rpl23, Ldhal1, Hp, Pdia4, Plk2, Slc37a4, Hacd2, Cela1, Fbxw11, Ccl6, LOC120101643, Ran, Hmga2, Pttg1ip,
Gamt, Tyrobp, Sult2a1, Rhoa, Ostf1, Ppp1ca, Fcgrt, Rps3a, Tst, Haao, Hspa5, Fetub, Nudt4, Ndufa5, Mat1a, Mrps35, Mrpl32, Canx, Serping1, Arl1, Tsc22d1, Dctpp1, Dus1l, Spon2, HSD3B,
Rpl35a, Lamp1, Tpt1, Rpsa, Selenoi, Acta2, Faap24, Gclm, C1qb, Adi1, Slpi, Cyp2c11, Spp2, Cert1, Gtf2b, Ndufv2, Banf1, Gldc, Rps20, Sult1a1, Ctss, Apoa5, Uso1, Ndufb8, A2m,
Cib1, Slc38a2, Enpep, Urod, Sdf2l1, Rai14, Ethe1, Enpp3, Clcn1, Msrb1, Nipsnap1, Crot, Kdelr1, Cp, Yipf5, Apoa1, Pmvk, Psmc2, Mag, Dgat2, Wbp2, Serf2, Tfrc, C1qa, Rps6,
LOC302085, Trap1, Sar1b, Rpl39, Katnbl1, Cebpa, Gnb1, Creld2, Ctsh, Pnrc1, Map2k5, Proc, H1f0, Actl6a, Trir, Eef1b2, Anp32a, Sds, Hacl1, Hnrnpa1, Myd88, Stard10, Tmcc2, Pklr, Tram1,
Ppp1r3c, Prph, G0s2, Ugp2, Timm8a1, Abi1, Serpind1, Serbp1, Zfp36l1, Slc22a1, Psmd2, Cd8b, Aldh3a2, Ube2b, C5h1orf210, Cox7b, Sephs1, Dapk1, Psmb4, Pemt, Baat, Prodh2, Dnajc3, Sigmar1, Hmgn1,
Pfkfb1, Acadl, Slc2a2, Icam1, Apoe, Tmem97, Rarres2, Ibsp, Khk, Slc22a7, Nlgn2, Ergic1, Mvd, Tmed10, Wfdc2, Mpc1, Ghdc, Mtarc2, Rpl10a, Rps15, Emc10, Rfx7, LOC679725, Pabir1, Gbe1,
Atp1b1, Stac3, Txn1, Nap1l4, Pebp1, Gadd45gip1, Hsd17b10, Rps17, Zfp354a, Acads, Nr0b2, Gck, Ppa1, Avpr1a, Tspan12, Idi1, Smad5, Samm50, Copb2, Cyb5a, RT1-Da, Yrdc, Mbl1, Gjd2, Rps19,
Mif, Nme2, Cdkn1a, Atp5pb, Snrnp27, Chst10, Cpb2, Golga7, RGD1309362, Naxe, Rnh1, Herpud1, Echdc1, Mfsd2a, Psmd6, Pitpna, Ppp2r5e, Decr1, Kansl1l, Cyp51, Mrps5, Prdx4, Cmc1, Usp2, Hspe1,
Cdc50a, Npc2, Lamtor2, Dnajc15
